# MGS321 Murine prim myotube MyoD deficient 36h diff v 0h diff GSE10430

Organism: Mus musculus
Source: Enrichr library SysMyo Muscle Gene Sets
Set type: genes differentially expressed in disease samples or models against controls
Resource: http://sys-myo.rhcloud.com/

Up-regulated or higher (300):
Birc2 Zhx1 LOC100861722 Six1 Sgce Cdh13 Gstm5 Snx21 Bckdha Pitx2 Rnf19a Fto Hspa1b Asl Mapre3 Bin1 Susd6 Spsb2 Tapbp Prkacb Pld3 Vps53 Adprh Pgrmc2 Dpm1
Cavin2 Itm2b Gtpbp2 Tmbim1 Dcaf11 Glrb Galnt11 Scamp2 Plk2 Hsbp1 Sgca Ggcx Hspa2 Scn1b Hexa Anapc13 Atp6ap1 Atraid Ccndbp1 Ube2a App H19 Pnrc1 Il6st Zmynd11
Uimc1 Kifap3 Atp13a3 Postn Fars2 Nub1 AW549877 Zfp36 Pmp22 Dpp7 Mtm1 Spart Ivd Igf2r Asah1 Klf3 Jam3 Rnf13 Pltp Npc1 Trafd1 Itfg1 Tor1aip2 Atg12 Grina
Lamp1 Rnasek H2bc4 Cd82 Yif1a Stam Golga5 Napa Loxl1 Clptm1 Cdk2ap2 Tmem179b Bmpr1a Trappc2l Zfp622 Mia3 Tcf4 Islr Acadm Rtf2 Lpin1 Edf1 Tsc2 Map1lc3a Mcee
Dipk2a Zscan21 Syf2 Ogfod2 Myl4 Rnf166 Tgm2 Dnajb9 Ddt Igfbp3 C1qtnf3 Txndc16 Stard10 Ogt Tmub2 Fnta Atp6v0b Ccnl2 Tbcel Vkorc1 Idh1 Rab24 Hdac5 Mvp Cdkn1a
Zfp281 Hsdl2 Gsn Sdc2 Zbtb47 Snx13 Auh Npdc1 Casp12 Tcn2 Tesk1 Ogn Sptbn1 Washc3 Wdtc1 Ndufs2 Tprg1l Tbc1d24 Tiparp Scarb2 Acot13 Laptm4a Vegfd Tm2d2 Nbl1
Ginm1 Pfn2 Tspan7 Rmnd5a Ralgds Ctsa Amotl2 Ddah2 Marcks Zfand6 Atp6v1a Dcaf8 Serf2 Zmym6 Emc2 Ergic3 Atp11a Snapin Ggh Pik3r1 Alas1 Zfr Dennd2b Ndufa13 Pcyox1
H1f2 Saraf Serinc1 Acvr2a Glmp Ctsd Ptov1 Trp53inp2 Nfe2l1 Plxna2 Os9 Stat3 Rrm2b Dctn1 Tpp1 Acta1 Dcn Mpv17 Adprm Ephx1 Mybph Wls Smpd1 Anapc2 Sirt2
Ifi27 Nfix Ube2h Coprs Aamp Prkar1a Rtn2 Aldh1a1 Mylpf Itgb5 Serpinb9 Pttg1ip Aktip Olfm1 Zkscan3 Atp6v0e Tmem59 Pef1 Dynll2 Kat2b Ndrg3 Mmp11 Grn Creg1 Anapc16
Ptgis Lama2 Itm2a Spg21 Nicn1 Large1 Ndufv3 Nacc2 Mthfr Vps28 Tnnc1 Ppp3ca Lonp2 Nedd9 Dgka NAT6 Hspa1a Matn2 Lamb2 Gns Wbp1l Gm11964 Serinc3 Sesn1 Akap8l
Lgmn Ube2b Gas1 Vps41 Nid2 Cfl2 Nucb1 Acox1 Ndrg1 Dgat1 Tnnt3 Tmem123 Nbr1 Osmr Rex1bd Dnajb2 Dctn2 Tcf12 Zeb1 Psen2 Bcl6 Cst3 Ormdl3 Ssbp2 Rnf44
Btg2 Ech1 Gabarap Cstpp1 Rprm Zfp36l1 Rsrp1 BC004004 Ccng2 Cpq Atp6v0d1 Plpp1 Rit1 Cxcr4 Hsd17b4 Col3a1 Fbxo8 Tmc6 Bphl Lamp2 Pip4k2a Rab12 Igfbp5 Sumf1 Dynlrb1

Study: GSE10430
